Gene list: CPC018 MCF7 24H-imd 0354-10.0
Species: Homo sapiens
Database: Enrichr library LINCS L1000 Chem Pert
Set type: genes differentially expressed after treatment with a drug or compound
Resource: https://clue.io/

Up-regulated or higher (176):
ABCA5 ABCC5 ABHD6 ACAA2 ACTG1 ADAMTS7 ADCYAP1 ADH5 ADRA1A AKR1B1 AKR1C2 ALG12 AMACR ANXA2P1 AOX1 APEH APOE AQP7 ARHGAP12 ARHGAP33 ARHGAP35 ARID5B ASIC2 ASRGL1 ATP11A
ATP2B1 ATP2B3 ATRAID ATXN10 ATXN2L BATF BCAT2 BCLAF1 BHLHE40 BTF3P11 C5 CACNG4 CACNG5 CACYBP CALU CAPG CAPN10 CAV2 CBFA2T2 CCDC106 CCL25 CCNA2 CCND1 CCR9 CD44
CDC14B CDC40 CDC42EP4 CDHR1 CDKN3 CEP68 CEP72 CEP76 CERS4 CFAP68 CFH CFP CHAC1 CHD8 CHEK1 CLIP1 CLN8 CLU COL1A1 COL4A3 COMMD8 COPS7B COPS8 COQ8B CPD
CTBP2 CTNNAL1 CTRB2 CYP2A7 CYP4A11 DBH DDR2 DHRS7 DHX38 DICER1 DIO3 DLGAP4 DNAJB4 DNMT3L DPM2 DSG2 DTL EBLN2 EDEM3 EIF1AX ELAVL1 EN1 ENDOU ENPP1 ENSA
ERLIN1 ETV2 FAIM FAM149B1 FBXO9 FDFT1 FOXC2 FSD1 FZD3 GABRB3 GCAT GCFC2 GTF2H3 H2BC8 HAVCR1 HFE HNF4G HNRNPA3 HNRNPAB HOMER2 HOXA1 HSD17B11 HSP90B1 IDUA IGFBP1
IL16 INF2 JPT2 JUN KAT7 KCNJ12 KHDRBS3 KNL1 LAP3 LMO4 MIA2 MTCL1 MVB12B NABP1 NAXD NPM1 PAX4 PLCE1 PLEC PLS1 PMM2 POLE2 PPIL2 PPP2R5D PRKAG2
PRY PTK2B PWP1 RAC2 RAD50 RAP1GAP RASGRP2 REEP5 REG1CP SH3BP5 SLC25A13 SYK TANC2 TBC1D1 TEFM TIMM8A TMEM230 TRAPPC3 UBQLN2 UGCG UTP14A ZNF148 ZWILCH ZWINT ZXDB
ZXDC

Down-regulated or lower (168):
PPP1R13B, DOT1L, PIP4K2B, HADHA, BACH1, ABCC3, ARL6IP4, LAGE3, OPLAH, ATP6V0A2, GML, BCAT1, ASB1, CELA2B, CDC123, BCL6, ANKRD2, ARL1, SACK1E, FBRS, FRAT2, ADAM3A, CYP2C9, NUP188, C22orf31,
CDC14A, HADHB, TIMM17B, CNTNAP1, GAP43, ZC2HC1C, ARNT, EFCAB14, DUSP3, GP9, ANXA3, CASP10, GABPA, NRSN2, ADGRB1, PMS2P3, IL1B, NENF, H2BC5, ACOT13, GMIP, GINS3, PRUNE1, KIFBP, NIBAN1,
DBN1, DLK2, DUSP7, RRS1, CGA, FLJ11292, TFDP1, BAHD1, APP, CMA1, STAT5B, GTF2A1, CNOT4, MAPK13, ARMC8, BCL7A, GABBR1, ADCY1, ALAD, GOLGB1, IKBKE, ACOX1, GAS7, DYNLL1, GABPB1,
CD84, GPLD1, ATP5MG, ELK4, RETREG2, AMH, CNIH1, COL4A6, NALF2, CETP, HNRNPC, ADAM5, LSR, FERMT2, GPX7, CD47, COPB2, DNAAF1, CES3, CCDC33, ATP6V1D, ELMO1, BBLN, NET1, CYP1A1,
PLEKHJ1, COL5A1, CAPRIN2, GFI1B, CDC16, DAXX, BABAM2, CENPA, NRTN, CRB1, CLSTN1, CDH18, GRAMD1C, H2AC8, ACTA1, FOLH1, GNPTAB, ACTB, CXCL2, APAF1, AMD1, APBB2, GARNL3, MYL9, CREBBP,
KIF14, GK, ASNS, GUCA2B, ST3GAL5, OXCT1, FKBP14, EIF4G1, EGFR, EED, ADCK2, JMJD6, BTN3A1, FLAD1, CDKL5, GTPBP4, DCAKD, FXYD3, DEGS1, DLX4, DNAJC4, CCT5, CDC14B, GUCY1A2, ABHD5,
HAMP, PAFAH1B3, FRZB, DPY19L2P2, PSME2, APPBP2, ASAP3, ADGRB3, PAK4, ACTR5, ATP8B4, CHD3, CENPN, PTPRC, GM2A, GPATCH3, RALA, ARHGAP35
